Organism: Homo sapiens
Source: Enrichr library LINCS L1000 Chem Pert
Set type: genes differentially expressed after treatment with a drug or compound
Resource: https://clue.io/

Up-regulated or higher (30):
- CBLL1 (Cbl proto-oncogene like 1)
- CYP2W1 (cytochrome P450 family 2 subfamily W member 1)
- BBS4 (Bardet-Biedl syndrome 4)
- CDHR1 (cadherin related family member 1)
- HNRNPH2 (heterogeneous nuclear ribonucleoprotein H2)
- ASRGL1 (asparaginase and isoaspartyl peptidase 1)
- GAPDH (glyceraldehyde-3-phosphate dehydrogenase)
- CDKN2D (cyclin dependent kinase inhibitor 2D)
- ERG (ETS transcription factor ERG)
- APOE (apolipoprotein E)
- ADH5 (alcohol dehydrogenase 5 (class III), chi polypeptide)
- ABR (ABR activator of RhoGEF and GTPase)
- ERLIN1 (ER lipid raft associated 1)
- CREB1 (cAMP responsive element binding protein 1)
- CD47 (CD47 molecule)
- MISP (mitotic spindle positioning)
- SMC1A (structural maintenance of chromosomes 1A)
- STXBP2 (syntaxin binding protein 2)
- ABI2 (abl interactor 2)
- CRBN (cereblon)
- PTK2B (protein tyrosine kinase 2 beta)
- ARIH2 (ariadne RBR E3 ubiquitin protein ligase 2)
- BNC2 (basonuclin zinc finger protein 2)
- SYNGR3 (synaptogyrin 3)
- AKT1 (AKT serine/threonine kinase 1)
- CDH3 (cadherin 3)
- CCKAR (cholecystokinin A receptor)
- IL27RA (interleukin 27 receptor subunit alpha)
- POLD4 (DNA polymerase delta 4, accessory subunit)
- SNCA (synuclein alpha)

Down-regulated or lower (25):
- HNRNPH3 (heterogeneous nuclear ribonucleoprotein H3)
- EPRS1 (glutamyl-prolyl-tRNA synthetase 1)
- CAPN3 (calpain 3)
- ATXN2 (ataxin 2)
- C2CD2 (C2 calcium dependent domain containing 2)
- ZNF10 (zinc finger protein 10)
- TRIM2 (tripartite motif containing 2)
- AOAH (acyloxyacyl hydrolase)
- IFT74 (intraflagellar transport 74)
- STAT5B (signal transducer and activator of transcription 5B)
- ZNF862 (zinc finger protein 862)
- LBR (lamin B receptor)
- ATF1 (activating transcription factor 1)
- ATP2A3 (ATPase sarcoplasmic/endoplasmic reticulum Ca2+ transporting 3)
- ANKRD36BP2 (ankyrin repeat domain 36B pseudogene 2)
- FERMT2 (FERM domain containing kindlin 2)
- NR1H2 (nuclear receptor subfamily 1 group H member 2)
- AP2B1 (adaptor related protein complex 2 subunit beta 1)
- KIAA0509
- KIFBP (kinesin family binding protein)
- TCF12 (transcription factor 12)
- ACAA2 (acetyl-CoA acyltransferase 2)
- SPAG7 (sperm associated antigen 7)
- GPR161 (G protein-coupled receptor 161)
- ZNF91 (zinc finger protein 91)

Gene list: CPC014 PC3 24H-k784-3188-10.0
